Set: ALDH3A2
Species: Homo sapiens
Database: Enrichr library LINCS L1000 CRISPR KO Consensus Sigs
Set type: genes differentially expressed after knockdown, knockout, mutation or overexpression of the named gene
Resource: https://maayanlab.cloud/sigcom-lincs/#/Download

Up-regulated or higher (243):
NBR1, DHRS1, PENK, FXYD3, SNX11, BAMBI, SFTPA2, TMEM45A, SELENBP1, PSMF1, CX3CL1, PCOLCE, PLAUR, HTRA2, LMO4, SLAMF7, KRT17, RNF187, CLCA2, CLCN3, SRC, IFI27, ATP1A1, SMC1A, SLC1A5,
MED24, GPM6A, PDLIM1, STYXL1, NKX3-1, TMC5, DEPP1, TNFRSF9, ITGB4, S100A9, TFAP2A, GPI, SIX2, NBAS, RFC2, COA3, SLC4A1, LAMC2, SLC25A4, DEFB1, DRC9, CD248, MAGEA3, PRAF2, S100A2,
CRYBG1, DIPK1A, MYBPC1, PFN2, HK1, PI3, EIF3D, KRT6A, ACP6, SPRR1B, MSMO1, DKK1, KRT6B, CCNF, COCH, ACACA, IMPDH2, ALDH3B1, PSMD3, IL1RN, SIRT3, SLC2A1, UBAP2, GSTP1, PACSIN2,
TBL2, SCARA3, EIF2AK1, NDUFA10, RSL1D1, MMP12, RELB, ARID5B, B4GALT5, ZNF395, GTPBP1, ACP5, PRSS21, CHN1, SPRR1A, KIFAP3, SCGB1A1, SLPI, AK4, CSRP1, OAS2, BHLHE40, ASCC2, IGSF3, ARL4A,
IFI30, ZKSCAN1, POU2AF1, IGFBP4, RNF167, MRTFB, DAXX, EFNB2, NFATC3, NES, ALOX5AP, HSPB1, COL5A1, PTPN2, CSTA, SMARCD2, CD59, TTC38, DSP, UFC1, SPINK5, KYNU, CCL4, CRELD2, UQCRC1,
KRT16, HPGD, HNMT, CXCL13, PRAME, VKORC1, PIP, ARHGEF12, VEGFA, G6PD, SF3A1, COG7, IFITM2, ITGA3, PLCB1, KRT1, TPST2, ECI2, CA12, GALNT10, MVP, IL1B, RALBP1, MXI1, BPGM,
FGFBP1, ATP11B, BTN3A3, KLHDC10, SFN, TP63, KRT5, TARBP1, GRB7, TRAP1, RRBP1, GRWD1, RHOC, XCL1, UTP14A, TGM2, SPRR2B, IFITM1, AQP3, IVNS1ABP, CHST2, LPL, FAH, CNOT4, ALOX5,
LTF, DNMBP, NIPSNAP1, TRAPPC3, IGLL1, NCF2, LAMB3, AIM2, AQP1, MAGEA6, LAMP3, KRT14, KLK11, CD151, CDK14, KRT15, TUBB2A, C1QA, BCL2A1, RETREG3, IGFBP2, PRKCA, VSIG4, AUTS2, COMT,
ALAS2, IFI35, RPS5, CKB, RNASE1, IL1A, CST7, SMAD1, SERPINB5, TSKU, KLK10, SMCO4, NIP7, USP18, PCOLCE2, ETFB, CAPNS1, COL1A2, ETHE1, TRIM29, ACSF2, FSCN1, LAGE3, SLC16A1, KLRK1,
S100A7, KMO, JUP, COX15, TTC3, PKP1, GPM6B, XPO7, ACO2, TNFSF10, RCN1, SRD5A1, KCNN4, SLC7A1, CCL22, CHST15, GIMAP4, SOX9

Down-regulated or lower (245):
ABCA8 ABCC5 ADCY1 ADH1B ADIPOQ AMIGO2 APOA1 ARGLU1 ARHGAP29 ARHGAP32 ARL6IP5 ARMCX1 ASPN ATP1A2 ATP5MG BEX1 BEX4 CALB2 CALCA CAPZA2 CCN1 CCNE2 CCNG1 CCNL1 CD36
CD55 CDKN1C CDS1 CDV3 CEBPZ CGA CGRRF1 CHP1 CILP CITED2 CKS2 CNPY3 COL10A1 COL15A1 COMP CPB1 CPE CRHBP CRYZ CST3 CXCL12 CYBA DACT1 DCK DCLK1
DCN DCPH1 DDX21 DDX3Y DEPTOR DHDDS DHRS2 DLC1 DNMT3B DUSP1 EAPP ECM2 ECT2 EEF1A2 EEF1E1 EFHD2 EIF5A ELK3 ELOC ENPP1 ENY2 EPCAM ESR1 ETS2 FBXL5
FGF13 FGL2 FHL1 FILIP1L FNBP1L FRZB FYB1 FZD6 GAS1 GCH1 GINS1 GNAS GNG11 GPX3 GREM1 GTF2A2 GTPBP8 GULP1 HEBP2 HHEX HOMER2 HOXC6 HSPA14 HSPB8 IL6ST
INSR IPO13 KCNJ16 KDM5D KIF1A KRT19 KRT7 KRT8 LACTB2 LAMP5 LGR4 LIN28A LRRC1 LSM5 LUM LXN LYN LYZ MAN2A1 MAP7 MAPK6 MBOAT7 MDFIC MFAP5 MORC4
MORF4L1 MPO MSLN MTFR1 MUC2 MXRA5 NAP1L2 NCK1 NID2 NNMT NPTX2 NPY1R NR2C1 OPHN1 PCLAF PCNP PCSK1 PDE10A PDGFRL PDLIM3 PDZK1 PDZRN3 PEG3 PFDN4 PHACTR2
PHYH PKP2 PLAAT1 PLAAT3 PLK2 PLN PLOD2 PLPP2 PLXNC1 PNN PRKACB PRKAR2B PROM1 PRRG1 PSCA PSMD6 PTGER3 PTGIS PTPRD PTPRN2 PTS PVALB PXDN RAD23B RAP1GAP2
RBP4 RBPMS RERGL RET RETREG1 RGS5 RNASE2 RPS27L RSL24D1 RTN2 RUFY3 RWDD1 S100A4 S100P SAMD4A SCD5 SCGB2A1 SEC23A SELENOT SEMA6A SERPINF1 SFRP1 SFRP4 SHMT1 SLC19A2
SLC20A1 SLC25A46 SLC30A1 SLC38A1 SLC38A2 SLCO4A1 SNRPG SPON2 SRSF7 STK10 STRAP SUB1 TAF9 TAGLN TASOR2 TBC1D9 TCEAL2 TCP1 TENT5A TESC TFDP1 TFF1 TFPI2 THBS1 THBS2
THBS4 TIGAR TMED5 TMEM123 TMEM126B TNMD TPD52L1 TRA2A TRAM1 TRMT11 TSPAN12 TSPAN13 UBE2D3 VAMP1 VCAN VLDLR WTAP WWP1 ZFPM2 ZNF721
